Set: Forebrain-Specific Foxp1 P0 P7 GSE98913 1
Species: Mus musculus
Database: Enrichr library RNAseq Automatic GEO Signatures Mouse
Study: GSE98913
Set type: genes differentially expressed between conditions of a GEO RNA-seq study

Up-regulated or higher (250):
Syt17, Asic2, Eci2, Ube2e3, Limch1, Ntrk3, Casp3, Sobp, Ccdc3, Gusb, Usp29, Hpgd, Cntfr, Stxbp4, Synj2, Wdr6, Gstt1, Grp, Atp8b1, Efnb3, Rab31, Igfbp5, Slit3, Chst2, Sox11,
Sfrp2, Peg10, Sertad4b, B3galt5, Bcl6, Plce1, Gatm, Akr1c19, Ccdc57, Efnb2, Dcaf15, Grb14, Cdh4, Ccn3, Lmo7, Tcfl5, Mdfic2, Ahnak2, Kcnn3, Npy, Has3, Sema3a, Ankrd6, Oxtr, Ppfibp1,
Ccbe1, Gpr161, Plcxd3, Sfrp1, Gpr85, Wscd1, Rcn1, Nkd1, Col26a1, Cdc14a, Grem2, Adcyap1, Nog, Tnn, Hbb-bt, Crb1, Marchf4, Fst, Gpnmb, Synm, Zmiz1, Dclk3, Dpyd, Dok5, Prrt4,
Tyw3, Ifi30, Lrfn5, Stac, Gjd2, Shc4, Col6a5, Lacc1, Fndc9, Jmjd6, Sowahc, Tnc, Ntsr1, Klhl1, Arid1a, Angptl7, Glra3, Rflnb, Zfp608, Arhgap32, Psme2, Chst1, Nsfl1c, Dnah8, Antxr2,
Vwc2l, Gpr173, Arhgap28, Prokr2, Arl15, Acot1, Pomgnt2, Moxd1, Dmrtb1, Six3, Dusp14, Scml2, Srgap1, Cpne4, Doc2b, Tnr, Enc1, Draxin, Ccnd2, Plekhs1, Prkg1, Prex1, Klri2, Cdo1, Pnma8b,
Nrip1, Pcdh8, Nr3c2, Gaa, Rfx3, Maml3, Calb2, Epb41l2, Abtb3, Grm1, Fgf10, St8sia2, F2r, Khdrbs2, Marchf1, Csmd3, Enpp2, Zfp944, Smarca2, Hmgb3, Cnppd1, Vit, Sirpa, Prdx4, Tppp3,
Nsg2, Stxbp6, Igsf10, Epb41l4a, Nell1, Mgat5, Flrt3, Esr1, Tmem108, Pde3a, Ak5, Drd2, Radx, Tmem255a, Luzp2, Akap9, Mc4r, Efna5, Atp2b4, Ssbp2, Mmp2, Slc39a6, Atp23, Phc2, Cdh13,
Gng4, Mcub, Aldh1a3, Klhl7, Armc10, Pdzrn3, Pcdhgb8, Tes, Htr7, Abca1, GM42641, Lrrc3b, Fam149a, Cxcl14, Fau, Npr3, Fam169b, Hdac11, Apoe, Gm3298, Rgma, Etv6, Ptpru, Angpt1, Cacng4,
Ppat, Col11a1, Gria1, Nedd9, Dock11, Hdac9, Prdm8, C1ql3, Id2, Spp1, Dact1, Glis3, Shisa3, Hebp1, Dll3, Neurod1, Jpt2, Tox3, Gm10163, Dbpht2, N4bp2, Ctbp2, Resp18, Btbd9, Frmd4b,
Sema3c, Vat1l, Gucy1b2, Pmaip1, Slc16a2, Iqgap2, Vcan, Gfap, Ppp1r13b, C1qtnf12, Npy1r, Plagl1, Bhlhe22, Anxa11, Cnn3, Smad1, Pde1a, Kirrel3, Clrn1, Cpne2, Hycc1, Rps18, Aff2, Ppfia2, Pter

Down-regulated or lower (250):
Lpl, Pld5, Plxnd1, Dkk3, Eif5a2, Klf9, Dsp, Hs3st4, Mb21d2, Gpr158, Ints6l, Cpa6, Frmpd4, Ostn, Clstn2, Atxn1, Tox, Atp1b1, Sema7a, Ppm1l, Etv1, Agps, Scube1, Diras2, Plaat1,
Grm2, R3hdm2, Myo5a, Lgi2, Scd1, Hcn1, Zfp385b, App, Prickle1, Retreg1, Gm42421, Lsm11, Hs3st2, Gm16867, Pcdh9, Esrrg, Hsph1, Postn, Cplx3, Btbd8, Ngef, Wwp1, Rnf152, Ipcef1, Hivep3,
Prkcb, Fat3, Herc3, AI593442, Scn8a, Gpcpd1, Acsl6, Nrsn1, Brinp1, Ankrd34c, Rprm, Nt5c3, Kcnh7, AF529169, Susd5, Entrep2, Pi15, Klhl23, Ank3, Drp2, Itgb3, Aqp4, Tmtc1, Trhde, Plcxd2,
Col8a1, Kcnq5, Pgr, Lum, Socs2, Glp2r, Strbp, Rel, Ttll7, Astn2, Nefh, Dock5, Elapor2, Rxfp1, Map3k5, Cadps2, Tgfbr1, Kcnj10, Dpp4, Nav3, Dcbld2, Nudt4, Atp2a2, B3galt1, Nwd2,
Ryr2, Plb1, Camk2a, Kcnq3, Sulf2, Col4a4, Camk2n1, Pitpnc1, Sorcs1, Cd47, Cd44, Cxxc4, Efr3a, Dst, Cacnb4, Lclat1, Fras1, Rasgrf2, Nr1d2, Lifr, Gm28438, Hs3st5, Zfp804a, Kcnh5, Adgrb1,
Ppp3r1, Hsd11b1, Idh3a, Atp11b, Fstl4, Trpc3, Lbh, Foxp1, Tmem132d, Zdhhc2, Mmd, Tlk1, Ptgfrn, Cryab, Cfap210, Gabrg3, Galntl6, Il1rap, Whrn, Frmpd3, Cdh8, Cdk5r2, Esyt2, Hnmt, Slc9a6,
Ccni, Medag, Rap1gds1, Arap2, Creb3l1, Ube2e2, Lypd6, Abcd2, Jade1, Adamts20, Lrrc8b, Clvs1, Arhgap44, Jph1, Kcnk2, Il1rapl2, B3galt2, Atp1a1, Adora1, Kcnj3, Mapk6, Snap25, Slc1a2, Satb1, Foxo1,
Grin2a, Cep135, Hecw2, Cdkl5, Rgs9bp, Snx7, Spock1, Dixdc1, Osbpl3, Yae1d1, Rims1, Syt1, Diaph3, Dclk1, Rora, Asph, Ppm1k, Pex5l, Ppargc1a, Smim13, Trbc2, Ptprn2, Trmt9b, Tmem178, Fezf2,
Cdh12, Sorl1, Pir, Tacr3, Spx, Rsad1, Vgll3, GM10800, Rxfp2, Nav1, Lynx1, Shisa6, Fbxo32, Deptor, Sema6d, Slc2a13, Eya4, Boc, Chrm2, Cadm2, Kcnj9, Cadps, Nefm, Dusp3, Nefl,
Syndig1, Atp2b2, Stk39, Rasl11b, Slc24a2, Trpm3, Unc13b, Tmem8b, Coch, Gfra2, Cttnbp2, Pcdh7, Trpa1, Dlgap2, LHFP, Bace2, Cntn3, Jmjd1c, Cacna1a, Hpca, Kcnt2, Dcc, Kcna2, Rorb, Chgb
